Gene list: SHROOM2
Species: Homo sapiens
Database: Harmonizome dataset CM4AI KOLF21J CRISPRi Gene Perturbation Atlas
Description: shroom family member 2. The protein encoded by this gene shares significant similarities with the apical protein from Xenopus laevis which is implicated in amiloride-sensitive sodium channel activity. This gene is a strong candidate gene for ocular albinism type 1 syndrome. [provided by RefSeq, Jul 2008] (NCBI Entrez Gene Database, 357)
Set type: gene perturbation
Association: gene-gene perturbation associations by differential expression of gene A following perturbation of gene B
Measurement: gene expression by RNA-seq

Increased expression (225):
LMOD2, ANGPTL6, PRH2, C1orf146, CXCR5, FCGR2A, ULBP3, SUSD2, FBXO40, IL10RA, FMO3, COL19A1, MUC5B, ARHGAP36, MFAP5, DERPC, FOSB, EBF2, REELD1, TPPP, GAGE10, PON3, PDE6C, SLC5A7, SSMEM1,
TM4SF20, SCG2, SCN2B, TMEM176B, MAGEA8, CNTNAP4, CDKN2B, HYAL4, CLEC12A, XCL1, TUBB8, SYCE3, SHE, SPINK14, RFX6, SLC37A2, AVP, THSD1, PNLDC1, FAM9C, MAGED4, SMIM5, GPR20, SLC23A3, OR52E8,
STRA8, BAAT, PCDH8, OR1L8, MS4A18, PRLH, SLC10A6, LOC124906892, ERFE, CPLANE2, SMIM38, ALPG, NECTIN4, SPATS1, GBP3, ROPN1B, TYROBP, DEFB131B, TEX13C, FAM90A11, SPATA31H1, THSD8, NOTCH2NLB, SPMIP3, LOC124903233,
CTXND1, H3-7, H3C3, PHF13, OR2T8, PCDHB11, OR1F1, SLC35D3, TMEM229B, FPR1, PLEKHA7, NDRG1, CST11, CSRP3, CLDN5, OR8D4, SLC2A7, SAG, GATA3, LTK, VCX3B, SAA1, CDKN2C, CCR9, SLC9A2,
TXLNB, PRR15L, C11orf91, ARR3, KLHL41, WFDC8, TMEM204, CD5L, C16orf78, ALDH3B2, FOS, OPRK1, GNA15, TBC1D26, AZIN2, GBA3, HTR2A, NGB, EBF3, EBF4, GAL3ST2, LRRC43, PCDH12, PPP1R14C, P2RX2,
UBXN10, IDI2, GNMT, CSF1R, FAIM2, GPR150, GPR142, GCNT3, LY6G6C, PGR, HIGD2B, C8orf89, KLK14, PTPN20, TG, SMIM17, PRSS38, PRSS33, CTSF, IBSP, ITGAL, OR6J1, SERPINC1, PAX3, FRMPD1,
C4BPA, BTBD16, THEM5, MAGEA12, LRRC31, POPDC2, NLRP1, GRAP2, KRTAP5-5, DDX53, DGKB, DHRS9, FXYD3, PASD1, C5orf46, NLRP9, RTN4RL1, NAT16, MLC1, FADS6, RERGL, ACKR2, TIMM23, TRPC6, CEPT1,
PWWP3B, SCD5, KCTD11, LUC7L3, CBLN1, F13A1, OR2A42, ANAPC11, SLC67A2, GRM2, ZNF611, VMA22, INSYN1, TNFSF13, VCF1, MAGOHB, IKBKE, DUSP26, NOP14, OSBP, BAG1, SPDL1, DAB2IP, MORF4L1, NBPF15,
TTLL9, GPC6, NXF1, ZNF674, ZBTB7A, TRMT2A, SENP2, MUSTN1, PTPRQ, FSD1, LPGAT1, MIB1, PGA5, SPIRE1, CCDC191, KDR, SYTL2, PRPF6, NKAIN3, MAPK8, PRKG2, SLC7A3, CLCN3, KLHL3, GLIS3

Decreased expression (99):
- ITGB1BP2 (integrin subunit beta 1 binding protein 2)
- ACADS (acyl-CoA dehydrogenase short chain)
- TNFSF13B (TNF superfamily member 13b)
- ZNF837 (zinc finger protein 837)
- H2BC26 (H2B clustered histone 26)
- ANO9 (anoctamin 9)
- FAM43B (family with sequence similarity 43 member B)
- SPDYE2B (speedy/RINGO cell cycle regulator family member E2B)
- DDX47 (DEAD-box helicase 47)
- ACOT6 (acyl-CoA thioesterase 6)
- LBHD1 (LBH domain containing 1)
- GTSE1 (G2 and S-phase expressed 1)
- IL32 (interleukin 32)
- ANPEP (alanyl aminopeptidase, membrane)
- SPDYE6 (speedy/RINGO cell cycle regulator family member E6)
- MAMSTR (MEF2 activating motif and SAP domain containing transcriptional regulator)
- CORIN (corin, serine peptidase)
- NWD1 (NACHT and WD repeat domain containing 1)
- AGTR1 (angiotensin II receptor type 1)
- TP53INP2 (tumor protein p53 inducible nuclear protein 2)
- GRHL3 (grainyhead like transcription factor 3)
- AQP3 (aquaporin 3 (Gill blood group))
- LCN2 (lipocalin 2)
- CSAG3 (CSAG family member 3)
- TMC3 (transmembrane channel like 3)
- ABO (ABO, alpha 1-3-N-acetylgalactosaminyltransferase and alpha 1-3-galactosyltransferase)
- SHROOM2 (shroom family member 2)
- GOLGA6L10 (golgin A6 family like 10)
- EIF4EBP3 (eukaryotic translation initiation factor 4E binding protein 3)
- RIN3 (Ras and Rab interactor 3)
- TEDC1 (tubulin epsilon and delta complex 1)
- ITGA2 (integrin subunit alpha 2)
- PCBP4 (poly(rC) binding protein 4)
- FAM163A (family with sequence similarity 163 member A)
- LIME1 (Lck interacting transmembrane adaptor 1)
- CFAP52 (cilia and flagella associated protein 52)
- OOSP1 (oocyte secreted protein 1)
- SH3RF2 (SH3 domain containing ring finger 2)
- AGGF1 (angiogenic factor with G-patch and FHA domains 1)
- CDC14A (cell division cycle 14A)
- UBE2I (ubiquitin conjugating enzyme E2 I)
- RPS14 (ribosomal protein S14)
- COL5A2 (collagen type V alpha 2 chain)
- FHL1 (four and a half LIM domains 1)
- FXYD7 (FXYD domain containing ion transport regulator 7)
- PEMT (phosphatidylethanolamine N-methyltransferase)
- CAMK4 (calcium/calmodulin dependent protein kinase IV)
- FADS3 (fatty acid desaturase 3)
- RBM47 (RNA binding motif protein 47)
- IDNK (IDNK gluconokinase)
- DYNC1I2 (dynein cytoplasmic 1 intermediate chain 2)
- GRAMD1C (GRAM domain containing 1C)
- CASS4 (Cas scaffold protein family member 4)
- XKR9 (XK related 9)
- APP-DT (APP divergent transcript)
- CBX4 (chromobox 4)
- ADH4 (alcohol dehydrogenase 4 (class II), pi polypeptide)
- GABRB2 (gamma-aminobutyric acid type A receptor subunit beta2)
- CFAP44 (cilia and flagella associated protein 44)
- CCNA2 (cyclin A2)
- CYP2J2 (cytochrome P450 family 2 subfamily J member 2)
- NLRP7 (NLR family pyrin domain containing 7)
- RASGRP3 (RAS guanyl releasing protein 3)
- CNGA4 (cyclic nucleotide gated channel subunit alpha 4)
- CLPSL2 (colipase like 2)
- KLHDC8A (kelch domain containing 8A)
- SPATA24 (spermatogenesis associated 24)
- SRBD1 (S1 RNA binding domain 1)
- EIF5A2 (eukaryotic translation initiation factor 5A2)
- EXO5 (exonuclease 5)
- DIXDC1 (DIX domain containing 1)
- HSH2D (hematopoietic SH2 domain containing)
- IL6ST-DT (IL6ST divergent transcript)
- HSPA9 (heat shock protein family A (Hsp70) member 9)
- CNST (consortin, connexin sorting protein)
- KDM2A (lysine demethylase 2A)
- CNTNAP2 (contactin associated protein 2)
- SYT17 (synaptotagmin 17)
- PLA2G12A (phospholipase A2 group XIIA)
- GALNT6 (polypeptide N-acetylgalactosaminyltransferase 6)
- GPS1 (G protein pathway suppressor 1)
- NOL9 (nucleolar protein 9)
- B3GALT5 (beta-1,3-galactosyltransferase 5)
- C1orf198 (chromosome 1 open reading frame 198)
- ARHGEF12 (Rho guanine nucleotide exchange factor 12)
- RPS6KB2 (ribosomal protein S6 kinase B2)
- PSAT1 (phosphoserine aminotransferase 1)
- MCOLN2 (mucolipin TRP cation channel 2)
- DNM1 (dynamin 1)
- TSPAN5 (tetraspanin 5)
- BBS12 (Bardet-Biedl syndrome 12)
- RHOB (ras homolog family member B)
- SATL1 (spermidine/spermine N1-acetyl transferase like 1)
- PPIA (peptidylprolyl isomerase A)
- RNF122 (ring finger protein 122)
- CEP19 (centrosomal protein 19)
- GNPTAB (N-acetylglucosamine-1-phosphate transferase subunits alpha and beta)
- ZDHHC14 (zDHHC palmitoyltransferase 14)
- WHAMM (WASP homolog associated with actin, golgi membranes and microtubules)
